# LJP005 BT20 24H-TWS-119-1.11

Organism: Homo sapiens
Source: Enrichr library LINCS L1000 Chem Pert
Set type: genes differentially expressed after treatment with a drug or compound
Resource: https://clue.io/

Up-regulated or higher (38):
- CREB1 (cAMP responsive element binding protein 1)
- AUTS2 (activator of transcription and developmental regulator AUTS2)
- ZDHHC6 (zDHHC palmitoyltransferase 6)
- TMT1A (thiol methyltransferase 1A)
- STAB1 (stabilin 1)
- PDZK1IP1 (PDZK1 interacting protein 1)
- ABCC5 (ATP binding cassette subfamily C member 5)
- PLPP3 (phospholipid phosphatase 3)
- PSMB10 (proteasome 20S subunit beta 10)
- CRABP2 (cellular retinoic acid binding protein 2)
- H2BC12 (H2B clustered histone 12)
- CD24 (CD24 molecule)
- ABAT (4-aminobutyrate aminotransferase)
- SESN1 (sestrin 1)
- SSBP2 (single stranded DNA binding protein 2)
- ANXA4 (annexin A4)
- CD52 (CD52 molecule)
- PLAAT4 (phospholipase A and acyltransferase 4)
- VTCN1 (V-set domain containing T cell activation inhibitor 1)
- HPGD (15-hydroxyprostaglandin dehydrogenase)
- RBM47 (RNA binding motif protein 47)
- LAMP2 (lysosome associated membrane protein 2)
- TSC22D3 (TSC22 domain family member 3)
- FIS1 (fission, mitochondrial 1)
- CCNG2 (cyclin G2)
- MBP (myelin basic protein)
- SCPEP1 (serine carboxypeptidase 1)
- HNMT (histamine N-methyltransferase)
- KRT23 (keratin 23)
- BST2 (bone marrow stromal cell antigen 2)
- GPX2 (glutathione peroxidase 2)
- PBX1 (PBX homeobox 1)
- SPINK1 (serine peptidase inhibitor Kazal type 1)
- XIST (X inactive specific transcript)
- ALDH2 (aldehyde dehydrogenase 2 family member)
- IFI6 (interferon alpha inducible protein 6)
- ADD3 (adducin 3)
- TNFSF10 (TNF superfamily member 10)

Down-regulated or lower (44):
- ADRB2 (adrenoceptor beta 2)
- AGR2 (anterior gradient 2, protein disulphide isomerase family member)
- AKAP12 (A-kinase anchoring protein 12)
- ALDH1A3 (aldehyde dehydrogenase 1 family member A3)
- AMMECR1 (AMMECR nuclear protein 1)
- APOE (apolipoprotein E)
- CALCA (calcitonin related polypeptide alpha)
- CAV1 (caveolin 1)
- CCN1 (cellular communication network factor 1)
- CCN2 (cellular communication network factor 2)
- CCND1 (cyclin D1)
- CD8A (CD8 subunit alpha)
- CDC25A (cell division cycle 25A)
- COL4A2 (collagen type IV alpha 2 chain)
- CTNNAL1 (catenin alpha like 1)
- DKC1 (dyskerin pseudouridine synthase 1)
- DKK1 (dickkopf Wnt signaling pathway inhibitor 1)
- EEF1A2 (eukaryotic translation elongation factor 1 alpha 2)
- ELANE (elastase, neutrophil expressed)
- FAS (Fas cell surface death receptor)
- FOSL1 (FOS like 1, AP-1 transcription factor subunit)
- G0S2 (G0/G1 switch 2)
- GNLY (granulysin)
- GZMK (granzyme K)
- IER3 (immediate early response 3)
- ITM2A (integral membrane protein 2A)
- JPT1 (Jupiter microtubule associated homolog 1)
- LTBP1 (latent transforming growth factor beta binding protein 1)
- LYZ (lysozyme)
- MS4A1 (membrane spanning 4-domains A1)
- MSX1 (msh homeobox 1)
- MYBL1 (MYB proto-oncogene like 1)
- NELL2 (neural EGFL like 2)
- NPY1R (neuropeptide Y receptor Y1)
- ODC1 (ornithine decarboxylase 1)
- PBK (PDZ binding kinase)
- PRF1 (perforin 1)
- RELN (reelin)
- RGS13 (regulator of G protein signaling 13)
- SERPINE2 (serpin family E member 2)
- SGCB (sarcoglycan beta)
- TCIM (transcriptional and immune response regulator)
- TRH (thyrotropin releasing hormone)
- TUBB6 (tubulin beta 6 class V)
